Nxnl1 KO mouse GSE13869 sample 1169
Mus musculus, Enrichr library Gene Perturbations from GEO

Study: GSE13869
Set type: genes differentially expressed after knockdown, knockout, mutation or overexpression of the named gene
Resource: http://www.ncbi.nlm.nih.gov/geo/

Up-regulated or higher (310):
1700021P04Rik, 1700047M11Rik, 1700067P10Rik, 1700086D15Rik, 1700096K18Rik, 2210411A11Rik, 2810032G03Rik, 2810049E08Rik, 2810405F15Rik, 2810408M09RIK, 3300002P09Rik, 4833412C15Rik, 4921509J17Rik, 4930448A20Rik, 4930461C15Rik, 4930486L24Rik, 4930543E12Rik, 4930594M17Rik, 4933406L23Rik, 5031426D15Rik, 5330439A09Rik, Grp, 5830458C19Rik, 9130009I01Rik, 9230110K08Rik,
9330159M07Rik, 9430030N17Rik, 9630019E01Rik, A130009I22Rik, A130010C12Rik, A430091L06Rik, A930006K02Rik, Abcc4, Acadm, Ache, Actl6b, Adcy10, Adgrd1, Adgrf5, Ager, Agtr1a, Prg3, Aldh18a1, Alox15, Antxr2, Ap1g2, Ap2a1, Apobec4, Aqp1, Arhgap10,
Arhgap33, Arhgdib, Armh3, Dok1, Asl, Asphd1, Atp6v1b1, Best2, Blnk, Bst1, Bst2, C030009J22Rik, C030026M15Rik, C1qa, C1qb, C1qc, C1ql1, C4b, C77438, C79468, C80998, Ca11, Cabp5, Cacng3, Ccsap,
Cd59a, Cd68, Cebpb, Cebpd, Cela2a, Celf5, Chil3, Chrnb1, Chtf8, Ciart, Col11a2, Col2a1, Col4a2, Col6a1, Comtd1, Cpz, Crhbp, Crxos, Cryaa, Cryab, Cryba1, Cryba2, Cryba4, Crybb1, Crybb2,
Crygn, Crygs, Csf2, Csn1s1, Ctnnal1, Ahrr, Cyp2e1, D130043K22Rik, D3Wsu106e, D630033A02Rik, D9Ertd338e, Ddx3y, Defa24, Dgka, Dipk2b, Dnajb3, Dnajc25, Dnajc5b, Dok5, Donson, Drc2, Dusp1, Dusp23, Edn2, Egfl6,
Egr1, Eif2s3y, Epb41l4a, Ephx4, Etnppl, Fam110a, Fam25a, Fam72a, Fbln1, Fbxo43, Fbxw22, Fbxw28, Fgf2os, Fggy, Fibcd1, Fmnl1, Folh1, Fos, Fosb, Fscn2, Fstl4, Fto, Galnt12, Gamt, Gbp2,
Gbp2b, Gfap, Glb1l3, Gm10501, Gm10638, Gm11783, Gm13583, Gm1976, Gm1995, Gm2136, Gm9484, Gm9779, Gpx3, Grifin, H2-L, H2-Q7, H2bc6, H3c4, Hao1, Hcls1, Hnf1a, Hsd17b1, Hspb6, Ifi30, Ifitm2,
Ifitm3, Igtp, Ino80b, Insl6, Irf7, Isyna1, Jkampl, Kcnk12, Kdm5d, Khdrbs3, Klhl30, Krt18, Krtap13, Lad1, Lama1, Lcn2, Lct, Lmo3, LOC100503146, LOC102635290, Lrp3, Lrrc2, Lrrc8e, Ltbp2, Ly6c1,
Ly86, Lyrm4, Lyz1, Lyz2, Map3k6, Gckr, Matn4, Mbd6, Mertk, Mgl2, Midn, Mir205, Mmel1, Mnmip1, Moxd1, Mpp2, Msl3l2, Myh7b, Neurod6, Ngp, Npas4, Nphp3, Npl, Nr1d1, Nr1h4,
Nr4a1, Nudt6, Nupr1, Nynrin, Optc, Or6a2, Pcdh1, Pcolce, Pcolce2, Pdha2, Pecam1, Penk, Pkn1, Plekhg2, Plekhj1, Pom121l12, Pou2af2, Ppfia2, Ppp1r27, Prkag3, Psmb9, Ptprn, Rdh9, Rnase4, Rrp12,
S100a4, S100a6, Sack1f, Scaf1, Selenop, Serpina1a, Serpina3n, Serping1, Sertad2, Sap130, Slc11a1, Slc12a4, Slc17a7, Slc18a3, Slc1a6, Slc26a4, Slc30a2, Slc66a3, Smim45, Smtn, Snapc5, Snhg17, Snx22, Son, Sox30,
Spdye4a, Spem1, Srgn, Ssbp4, Stil, Stk35os1, Syne3, Tcea3, Tectb, Tex11, Tgm3, Tie1, Tmprss3, Tnfrsf13b, Tnxb, Tpo, Trav12n-2, Trip10, Trp53rkb, Tspan4, Ugt1a10, Uty, Vil1, Vmac, Wdr83os,
Xylb, Zan, Zbtb8a, Zc2hc1b, Zfp395, Zfp469, Zfp750, Zfp988, Zp2, Zwilch

Down-regulated or lower (290):
1110019D14Rik, 2210408I21Rik, 2510042H12Rik, 2610005L07Rik, 2810459M11Rik, 3110001I22RIK, 4833428L15Rik, 4921515L22Rik, 4930412F09Rik, 4930503L19Rik, 4930517O19Rik, 4930532J02Rik, 4930566D17Rik, 4932442E05Rik, 4933424M12Rik, 5430404G13Rik, 5730403I07Rik, 5830443J22Rik, 5830468K08Rik, 5930427L02Rik, 6330411D24Rik, 6330525I24Rik, 6720403M19RIK, 6720407P12Rik, 6820431F20Rik,
6820445E23Rik, 9030622M22Rik, 9530086O07Rik, A330075M08Rik, A730034C02, A930003A15Rik, A930041D05Rik, AA914427, Abca1, Abra, Acta1, Actc1, Adam32, Adh6-ps1, AF366264, AI314180, AI835735, Akr1b8, Alg13, Apod, Apoh, Apol7a, Apol7c, Armh4, Atp2a1,
Atrx, AU022852, AV099323, AY036118, B230354O11Rik, B930068K11Rik, BB114814, BC028471, BC038331, BC046401, C030014A21Rik, C130078N14, C130079B09Rik, C430003N24Rik, C76798, C77691, C78516, Calhm2, Calml4, Ccdc40, Ccdc59, Ccl21a, Cdk14, Chchd1, Cimip6,
Ckmt2, Cltrn, Cnnm2, Col3a1, Col8a1, Col8a2, Cox8b, Cpxm2, Crh, Cryga, Crygb, Crygd, Crygf, Cyp4f39, D10Ertd533e, D11Ertd518e, D11Ertd80e, D17Ertd165e, D1Ertd564e, D3Ertd508e, D430013B06RIK, D930028M14Rik, D9Ertd115e, Dcn, Dct,
Ddx3x, Depdc1a, Dleu7, Dmd, Dmgdh, Dnai3, Dusp6, Duxbl1, DXErtd242e, Dxz4, E330018D03RIK, Eif2s3x, En2, Ermn, Esco1, F630007L15Rik, Fabp12, Fabp4, Fam227a, Fap, Fgf15, Foxa3, Fthl17-ps1, Ftx, Galnt7,
Glrx3, Glt28d2, Gm11544, Gm14288, Gm14419, Gm17750, GM19729, GM19865, Gm20199, Gm2223, Gm3892, Gm3893, Gm4792, Gm5107, Gm5805, GM7659, Gm8154, Gm9900, Gp1ba, Gpam, Gpat2, Gpr15lg, Gpr6, Grk4, Grm3,
Gsta1, Gsta2, Gtf2e1, Gucy2e, Gulp1, Gykl1, Hbb-b1, Hs3st5, Hypk, Insyn2b, Isoc2b, Itgav, Itgb8, Jun, Kbtbd8, Kcnv2, Kdm6a, Klhl33, Krt23, Krt26, Lancl3, Lcn8, Lhx1, Lipc, LOC100505062,
LOC102631739, LOC102631981, LOC552906, Lrrc39, Mb, Mc2r, Meak7, Mettl18, Mettl4, Mrs2, Mtln, Mtss2, Myh1, Myh2, Myh4, Myh8, Myl1, Mylpf, Myot, Mysm1, Nat1, Nek1, Neu3, Nmbr, Nog,
Nsmce2, Nxnl1, Nxnl2, Otor, Pdcd5-ps, Pdgfrb, Pdyn, Perp, Pet100, Pfkfb2, Phgdh, Podxl, Polr2k, Pon1, Ppil6, Pramel13os, Prdm1, Ptchd3, Ptprjos1, Rai2, Rbm25, Rbp1, Rdh5, Rgr, Rhox2a,
Rnpc3, Rpe65, Rpgrip1, Rpl22l1, Rpl31, Rps14, Rps18-ps6, Rps27rt, Rras2, Sat1, Saxo5, Scai, Scaper, Scd2, Scn10a, Serpina9, Shc4, Slc12a2, Slc15a3, Slc6a20a, Slitrk4, Slitrk6, Smim10l2a, Smpdl3a, Smpx,
Smug1, Snhg14, Sp1, Stam2, Stx19, Sult1c1, Sv2c, Svs4, Tecrl, Tex47, Tfrc, Tgfbr1, Thbs1, Thbs4, Tmem182, Tnnc2, Tnni2, Tnnt3, Tob1, Trf, Trpv4, Ttr, Tub, Ube2c, Uhmk1,
Upk3b, Vamp7, Wdr31, Wt1, Xiap, Xist, Zfp108, Zfp146, Zfp518a, Zfp626, Zfp931, Zfp955b, Zfp958, Zfy2, Zkscan1
